# AD-85-ME82_0.01uM

Organism: Homo sapiens
Source: Harmonizome dataset NIBR DRUG-seq U2OS MoA Box Gene Expression Profiles
Set type: drug perturbation
Association: gene-drug perturbation associations by differential expression of gene following drug perturbation
Measurement: gene expression by RNA-seq

Dose=0.01uM, 15-O-Desmethylascomycin (Novartis, 6450137)

Increased expression (238):
RPS21, RPL37A, RPL38, RPS15, RPLP2, COX6B1, RPS27, RPS29, UQCR10, RPLP1, RPL37, FAU, C19orf33, RPS3, MT1E, RPL28, TMSB10, RPL41, UBA52, ROMO1, POLR2L, RPL35A, COX5B, NDUFA9, TBCB,
MYL12B, UBB, RPL18A, S100A2, PSMC3, MZT2B, MRPL40, RPL36, SNRPC, RPL13A, RPS9, RPL18, NHP2, TMEM256, NDUFA3, RPS19, RPL8, BLVRB, COX8A, ANXA2, NDUFAF8, TIMP1, TMEM109, RPS5, VPS28,
TMEM258, RPL19, MTLN, UQCC3, NDUFB9, NDUFB10, UQCR11, NDUFA13, RPL39, ATP5F1E, SNRPD2, NDUFB7, MICOS13, ATOX1, TIMM17B, GAPDH, CISD3, ERGIC3, LAMTOR1, COX6A1, SSR4, LGALS1, MRPL14, RPL22, POLR2F,
RPL35, UBC, LAMTOR4, NAA10, GADD45GIP1, TPM2, NDUFA11, TMA7, SNRPB, ATP5MF, OST4, PSMB6, SSNA1, NF2, EDF1, PRDX5, XAGE1A, HDGF, PTGES2, PHPT1, NDUFC2, IFITM3, ZNHIT1, RPS10, UBL5,
S100A9, FUOM, CCNB1, LAGE3, TIMM13, NME1, TUFM, HMGA1, DTYMK, FIS1, ATP5ME, S100A6, SCAND1, ID1, ANAPC11, ATP5MG, PSMB7, TALDO1, COMMD4, TSTD1, RPS15A, HSD17B10, UQCRQ, FTL, MRPL41,
NDUFA2, LSM7, RBM8A, CCNI, C12orf57, ANXA1, POLR2I, SF3B5, TIMM10, SEM1, COX4I1, NDUFS7, MZT2A, MDH2, UNC13D, GUK1, TMEM205, BOLA2B, KRT17, YDJC, ATP6V0B, CNIH2, MRPL52, HSPB1, NAA38,
RPL34, IMPDH2, CCDC167, NDUFB1, MCM4, RABAC1, RBX1, HSPA8, RPS26, POMP, NDUFS5, SCYL1, MT2A, RPL31, DDTL, UQCRH, SNX8, SEC61A1, ELOB, TOMM40, MGST3, DNLZ, PINX1, RPS7, TMEM9,
GSDMD, METRN, TSPO, NDUFV3, MYDGF, SELENOM, NDUFA6, NME1-NME2, AP2S1, TOMM5, LRRC47, PNKD, RPL27, S100A10, LAMTOR2, FAHD2B, C5orf46, CST3, ASL, ZNRD2, RPS18, EIF5AL1, MRPL51, RPLP0, PAGE2B,
PSMA3, NAXE, SHISA5, PARK7, CENPX, MVP, NDUFB8, TRNAU1AP, LMNA, NANS, RPL15, MEA1, NR2F6, TSC22D4, METTL26, TRAP1, C19orf81, TMEM160, PSMB3, TNNI3, CCND3, HCFC1R1, CHURC1-FNTB, TECR, RPS11,
NNMT, NELFE, POLR2J, ID3, TAF15, NDUFB11, NDUFS8, COX7B, UQCC2, GSTO1, PIKFYVE, TFDP1, CRYAB

Decreased expression (74):
- PPM1G (protein phosphatase, Mg2+/Mn2+ dependent 1G)
- SF3B6 (splicing factor 3b subunit 6)
- KPNB1 (karyopherin subunit beta 1)
- UBAP2 (ubiquitin associated protein 2)
- FHL2 (four and a half LIM domains 2)
- TARDBP (TAR DNA binding protein)
- HCFC1 (host cell factor C1)
- NFKBIA (NFKB inhibitor alpha)
- SUPT20H (SPT20 homolog, SAGA complex component)
- PKM (pyruvate kinase M1/2)
- MAGED1 (MAGE family member D1)
- ALDH9A1 (aldehyde dehydrogenase 9 family member A1)
- ANXA5 (annexin A5)
- CAP1 (cyclase associated actin cytoskeleton regulatory protein 1)
- RBPJ (recombination signal binding protein for immunoglobulin kappa J region)
- NONO (non-POU domain containing octamer binding)
- EI24 (EI24 autophagy associated transmembrane protein)
- YBX3 (Y-box binding protein 3)
- ACO1 (aconitase 1)
- PXDN (peroxidasin)
- SSBP3 (single stranded DNA binding protein 3)
- PABPC4 (poly(A) binding protein cytoplasmic 4)
- SPARC (secreted protein acidic and cysteine rich)
- EWSR1 (EWS RNA binding protein 1)
- ACTN1 (actinin alpha 1)
- SAV1 (salvador family WW domain containing protein 1)
- KTN1 (kinectin 1)
- MCM3 (minichromosome maintenance complex component 3)
- LRRC37B (leucine rich repeat containing 37B)
- ALOX5 (arachidonate 5-lipoxygenase)
- ATP6V0C (ATPase H+ transporting V0 subunit c)
- WASHC5 (WASH complex subunit 5)
- UBAC1 (UBA domain containing 1)
- CCN2 (cellular communication network factor 2)
- DNMT1 (DNA methyltransferase 1)
- TLN1 (talin 1)
- RETREG3 (reticulophagy regulator family member 3)
- COL1A1 (collagen type I alpha 1 chain)
- SF1 (splicing factor 1)
- FSTL1 (follistatin like 1)
- TMED9 (transmembrane p24 trafficking protein 9)
- CTNNA1 (catenin alpha 1)
- ARPC2 (actin related protein 2/3 complex subunit 2)
- HNRNPD (heterogeneous nuclear ribonucleoprotein D)
- MRPL37 (mitochondrial ribosomal protein L37)
- COTL1 (coactosin like F-actin binding protein 1)
- RBFA (ribosome binding factor A)
- DDX56 (DEAD-box helicase 56)
- CENPF (centromere protein F)
- SFTPA2 (surfactant protein A2)
- MAGEF1 (MAGE family member F1)
- ARFGEF2 (ARF guanine nucleotide exchange factor 2)
- POTEF (POTE ankyrin domain family member F)
- MYH10 (myosin heavy chain 10)
- ELAC2 (elaC ribonuclease Z 2)
- TXNDC5 (thioredoxin domain containing 5)
- RRM2 (ribonucleotide reductase regulatory subunit M2)
- ATP6AP1 (ATPase H+ transporting accessory protein 1)
- HNRNPAB (heterogeneous nuclear ribonucleoprotein A/B)
- RBFOX2 (RNA binding fox-1 homolog 2)
- EIF3B (eukaryotic translation initiation factor 3 subunit B)
- MID1IP1 (MID1 interacting protein 1)
- C1orf216 (chromosome 1 open reading frame 216)
- GID8 (GID complex subunit 8 homolog)
- USP21 (ubiquitin specific peptidase 21)
- JPT2 (Jupiter microtubule associated homolog 2)
- ANKRD40 (ankyrin repeat domain 40)
- MARCKSL1 (MARCKS like 1)
- ATXN2 (ataxin 2)
- RAB43 (RAB43, member RAS oncogene family)
- STIP1 (stress induced phosphoprotein 1)
- FBXW2 (F-box and WD repeat domain containing 2)
- GNB1 (G protein subunit beta 1)
- PDCD6IP (programmed cell death 6 interacting protein)

Link: https://pubchem.ncbi.nlm.nih.gov/compound/6450137
